Set: BRAF.KDR BRAF001 A375 24H:BRD-K16478699-001-05-0:10
Species: Homo sapiens
Database: KEA3, L1000FWD kinase drug targets library
Content: genes that change under drugs that target the kinase (L1000)

Genes (487):
AARS1, ABAT, ABCC6, ABCD3, ACP5, ACSL1, ACSL3, ACTG2, ADAM28, ADAT1, ADD3, ADH5, ADM, ADRB2, AGR2, AGTR1, AKAP13, AKR7A2, ALCAM, ALDH1A1, ALDH1A3, ALDH3A1, ALDH5A1, ALDOC, AMD1,
AMFR, AMIGO2, ANGPTL4, ANKRD11, ANP32E, ANPEP, ANXA2, ANXA2P2, APOD, AQP3, ARHGDIB, ARHGEF2, ARMCX3, ASAH1, ASCL1, ASNS, ASPM, ATF3, ATF5, ATOX1, ATP2B1, ATP2B4, ATP5F1C, ATP8A1, ATP9A,
AURKB, AUTS2, AZGP1, BCHE, BHLHE41, BIRC5, BTG3, BUB1, C4BPA, CA12, CA9, CAPN3, CARS1, CASP10, CAV2, CCDC68, CCN2, CCN3, CCND2, CCNF, CD177, CD24, CD320, CD47, CD59,
CDCA3, CDK1, CDKN3, CEACAM1, CEACAM6, CEBPB, CELF2, CENPA, CENPE, CEP55, CFD, CITED2, CKB, CKS2, CLCA4, CLEC2B, COCH, COL14A1, COL1A1, COL3A1, COL5A2, CORO1A, COX17, CP, CPS1,
CRABP2, CRAT, CRISPLD2, CRYAB, CSF2RB, CSF3R, CSGALNACT1, CST7, CXCL1, CXCL8, CXCR4, CYLD, CYP26B1, CYP3A5, DCUN1D4, DDC, DDX17, DDX21, DDX3Y, DENND5A, DHRS3, DKK1, DKK3, DLC1, DLGAP5,
DNA2, DNAJA3, DNAJB1, DNAJC9, DSG2, DST, DUSP1, DUSP4, DUSP6, EAF2, ECPAS, EDEM1, EDN3, EDNRA, EFEMP1, EI24, EIF1AY, EIF2S1, EIF2S3, EIF5A, ELF4, ENPP2, EPRS1, ERBB2, ESRP1,
ETV5, EXPH5, EXT1, EYA2, EZR, FABP5, FBP1, FILIP1L, FMO5, FN1, FOXG1, FOXO1, FRY, FST, FSTL1, FZD10, FZD6, GAB2, GABRP, GARS1, GBP1, GBP2, GDF15, GGT1, GIMAP4,
GIMAP5, GLG1, GLS, GOLM1, GOLT1B, GPC1, GPNMB, GPRC5A, GPX3, GREM1, GTPBP2, GTPBP8, GTSE1, H2AZ1, HACD3, HBB, HES1, HEXB, HLTF, HMG20B, HMGB2, HMGCS1, HMGCS2, HMOX1, HOXC6,
HSD17B11, HSPA8, ID4, IDS, IER3, IFI27, IFIT3, IGF1, IGFBP4, IGFBP5, IGFBP6, IGFBP7, IGHM, IGKC, IGSF3, IL6R, IL6ST, IL7R, IMPA1, INHBE, INSIG1, IPO13, ITK, JAG1, JCHAIN,
JUN, KCTD12, KDM5D, KIF14, KIF20A, KIF23, KLK5, KRT20, KRT23, LAMP1, LDLRAP1, LDOC1, LGR5, LIMA1, LIMK2, LRIG1, LTBP3, LTF, LY75, MAF, MAGEA3, MAMLD1, MAN1A1, MAN2A1, MAP1B,
MAP2K5, MARCHF8, MCM2, MCM6, MDK, MED21, MEF2C, MEST, MFAP4, MFAP5, MKI67, MMD, MME, MMP10, MMP9, MOCOS, MPZL2, MSMB, MSRA, MTHFD2, MTIF2, MTUS1, MUC5B, MXRA5, MYLK,
MYO1B, NCAM1, NCAPG, NDFIP1, NEAT1, NEFL, NEK2, NET1, NFIL3, NIBAN1, NPR1, NR3C1, NSMAF, NT5E, NTRK2, NUP85, NUPR1, NUSAP1, OGT, OLFM4, OSBPL9, P4HTM, PABPC4, PAX5, PBX1,
PCK2, PCNA, PCOLCE2, PDCD4, PDE4DIP, PDGFC, PDZK1, PDZK1IP1, PEG3, PELI2, PER3, PEX11A, PEX2, PGC, PGRMC2, PHGDH, PHLDA1, PHLDA2, PIEZO1, PIEZO2, PIK3R1, PLAC8, PLK1, PLOD2, PLS1,
PNP, POLE2, POLR2L, POSTN, PPAT, PPIF, PRG2, PRKCZ, PRL, PRNP, PRPS1, PRUNE2, PSAT1, PSCA, PSMA2, PSMC2, PTER, PTGDS, PTHLH, PTN, PTPRO, PTTG1, PUF60, PYCR1, QKI,
QPRT, RAB13, RAB15, RACGAP1, RARRES2, RBM34, RBP1, RBPMS, RCN1, REPIN1, RETREG1, RFK, RHOQ, RIPOR2, RMI1, RNF6, RNPEP, RPA3, RPL31, RPS11, RPS4Y1, RRBP1, RRM1, RRM2, RRS1,
RSAD2, RUNX1T1, S100A9, SAT1, SCRG1, SDC2, SELL, SEMA3C, SEMA5A, SERINC5, SERPINA3, SERPINB1, SERPINB3, SERPINE2, SFRP1, SFRP4, SH3BP5, SHTN1, SLC16A1, SLC16A3, SLC1A4, SLC26A2, SLC29A1, SLC35G2, SLC39A6,
SLC3A2, SLC4A4, SLC7A1, SLC7A11, SLC7A5, SLC7A8, SLCO3A1, SMARCA2, SMC1A, SORL1, SOX9, SPAG4, SPAG5, SPATS2L, SPINK5, SPINT2, SPON1, SPRY1, SPRY2, SPRY4, SRGN, SRRM2, ST6GALNAC2, ST6GALNAC5, STIMATE,
STK17A, STMN1, SULT1C2, SYBU, SYNE1, SYNGR2, SYT1, TARS1, TBC1D1, TBC1D4, TBL1X, TCF12, TENT5A, TESMIN, TFF3, TFPI, TFRC, TGFBR3, TIMP3, TLE1, TLE4, TM4SF1, TMEM47, TMPO, TMSB15A,
TOP2A, TOX3, TP53, TPBG, TPP1, TPX2, TRAPPC3, TRD, TRDV3, TRIB3, TRIM44, TSC22D3, TSPAN4, TTK, TUBA1A, UBE2C, UBE2S, UBQLN2, UCHL1, UCP2, UGCG, UPF3A, UQCRH, USP6NL, WARS1,
WNT5A, WT1, WWP2, XBP1, XIST, XPOT, YARS1, ZCCHC24, ZEB2, ZMAT3, ZNF22, ZNF292
